Organism: Homo sapiens
Source: Harmonizome dataset Tahoe Therapeutics Tahoe 100M Perturbation Atlas
Set type: drug perturbation
Association: gene-drug perturbation associations by differential expression of gene following drug perturbation
Measurement: gene expression by RNA-seq

Increased expression (100):
- EFNA5 (ephrin A5)
- EGFR (epidermal growth factor receptor)
- IGFBP3 (insulin like growth factor binding protein 3)
- PDE4D (phosphodiesterase 4D)
- DOCK5 (dedicator of cytokinesis 5)
- HSP90B1 (heat shock protein 90 beta family member 1)
- CRIM1 (cysteine rich transmembrane BMP regulator 1)
- PHLDB2 (pleckstrin homology like domain family B member 2)
- ZSWIM6 (zinc finger SWIM-type containing 6)
- GBE1 (1,4-alpha-glucan branching enzyme 1)
- ALCAM (activated leukocyte cell adhesion molecule)
- ARIH1 (ariadne RBR E3 ubiquitin protein ligase 1)
- HMGA2 (high mobility group AT-hook 2)
- PRKCA (protein kinase C alpha)
- MAML3 (mastermind like transcriptional coactivator 3)
- LIMCH1 (LIM and calponin homology domains 1)
- HERC4 (HECT and RLD domain containing E3 ubiquitin protein ligase 4)
- PDLIM5 (PDZ and LIM domain 5)
- FBXO11 (F-box protein 11)
- ZCCHC7 (zinc finger CCHC-type containing 7)
- GFPT1 (glutamine--fructose-6-phosphate transaminase 1)
- HSPA5 (heat shock protein family A (Hsp70) member 5)
- FMNL2 (formin like 2)
- ABL2 (ABL proto-oncogene 2, non-receptor tyrosine kinase)
- EXT1 (exostosin glycosyltransferase 1)
- GOLGB1 (golgin B1)
- SAMD4A (sterile alpha motif domain containing 4A)
- INTS6 (integrator complex subunit 6)
- FAM13A (family with sequence similarity 13 member A)
- ASAP1 (ArfGAP with SH3 domain, ankyrin repeat and PH domain 1)
- NDRG1 (N-myc downstream regulated 1)
- ERRFI1 (ERBB receptor feedback inhibitor 1)
- EHBP1 (EH domain binding protein 1)
- HIVEP2 (HIVEP zinc finger 2)
- SP100 (SP100 nuclear body protein)
- COPA (coat protein complex I subunit alpha)
- CCDC88A (coiled-coil and HOOK domain protein 88A)
- VMP1 (vacuole membrane protein 1)
- MYO1E (myosin IE)
- FNIP1 (folliculin interacting protein 1)
- IGF1R (insulin like growth factor 1 receptor)
- BACE2 (beta-secretase 2)
- SEC31A (SEC31 homolog A, COPII component)
- RND3 (Rho family GTPase 3)
- AUTS2 (activator of transcription and developmental regulator AUTS2)
- VCL (vinculin)
- AKAP13 (A-kinase anchoring protein 13)
- RAD51B (RAD51 paralog B)
- DUSP16 (dual specificity phosphatase 16)
- GRB10 (growth factor receptor bound protein 10)
- MTHFD1L (methylenetetrahydrofolate dehydrogenase (NADP+ dependent) 1 like)
- CUX1 (cut like homeobox 1)
- ZBTB20 (zinc finger and BTB domain containing 20)
- CCNY (cyclin Y)
- ASH1L (ASH1 like histone lysine methyltransferase)
- IQGAP1 (IQ motif containing GTPase activating protein 1)
- KCNMA1 (potassium calcium-activated channel subfamily M alpha 1)
- UACA (uveal autoantigen with coiled-coil domains and ankyrin repeats)
- PTK2 (protein tyrosine kinase 2)
- AKAP9 (A-kinase anchoring protein 9)
- LMO7 (LIM domain 7)
- SHB (SH2 domain containing adaptor protein B)
- NR3C1 (nuclear receptor subfamily 3 group C member 1)
- P4HB (prolyl 4-hydroxylase subunit beta)
- RCOR1 (REST corepressor 1)
- ASCC3 (activating signal cointegrator 1 complex subunit 3)
- MED13 (mediator complex subunit 13)
- FRMD6 (FERM domain containing 6)
- HNRNPC (heterogeneous nuclear ribonucleoprotein C)
- SLCO1B3 (solute carrier organic anion transporter family member 1B3)
- EPAS1 (endothelial PAS domain protein 1)
- ANKRD11 (ankyrin repeat domain 11)
- ZFHX3 (zinc finger homeobox 3)
- AFF1 (ALF transcription elongation factor 1)
- PLOD2 (procollagen-lysine,2-oxoglutarate 5-dioxygenase 2)
- RERE (arginine-glutamic acid dipeptide repeats)
- PTPRM (protein tyrosine phosphatase receptor type M)
- MED13L (mediator complex subunit 13L)
- NHS (NHS actin remodeling regulator)
- MON2 (MON2 regulator of endosome-to-Golgi trafficking)
- ITSN2 (intersectin 2)
- PITPNC1 (phosphatidylinositol transfer protein cytoplasmic 1)
- CDK13 (cyclin dependent kinase 13)
- CTBP2 (C-terminal binding protein 2)
- MCL1 (MCL1 apoptosis regulator, BCL2 family member)
- TANC2 (tetratricopeptide repeat, ankyrin repeat and coiled-coil containing 2)
- SETX (senataxin)
- SHANK2 (SH3 and multiple ankyrin repeat domains 2)
- PPP1R15A (protein phosphatase 1 regulatory subunit 15A)
- SOS1 (SOS Ras/Rac guanine nucleotide exchange factor 1)
- ZNF638 (zinc finger protein 638)
- ATP2B1 (ATPase plasma membrane Ca2+ transporting 1)
- USP34 (ubiquitin specific peptidase 34)
- GOLGA4 (golgin A4)
- AADAC (arylacetamide deacetylase)
- ZFC3H1 (zinc finger C3H1-type containing)
- MACF1 (microtubule actin crosslinking factor 1)
- ANKHD1 (ankyrin repeat and KH domain containing 1)
- PPP6R3 (protein phosphatase 6 regulatory subunit 3)
- KMT2E (lysine methyltransferase 2E (inactive))

Decreased expression (100):
GAPDH, TMSB10, FTL, ACTG1, SERPINE1, VIM, MT2A, RPS19, FTH1, RPLP1, CYP24A1, ARHGAP26, RPL23, RPS6, RPL12, RPL26, IGFBP4, RPS16, NAMPT, TM4SF1, TXNRD1, PDE10A, RPL19, NAP1L1, RPS24,
AKAP12, COXFA4L3, TPT1, EIF1, ANXA2, OSMR, HIF1A, MT1X, RPL4, RPLP0, RACK1, RPLP2, RPL35A, RPL28, PABPC1, RPL8, RPL13A, STC1, KRT81, LOC112694756, BHLHE40, TKT, ITGB1, DGKD, RPS5,
RPS17, RPS8, KLF6, EIF4A1, RPS23, AGFG1, KRT7, NCOA7, RPS21, RPS14, RPL37A, RRBP1, SLC25A37, RPS11, RPS27A, CMIP, RPL32, S100A10, RPS3, STAT1, NPM1, RPL31, GPRIN3, DDX5, TGFBI,
PFN1, RPL11, TMSB4X, RPL7, FGD6, HSP90AB1, RPS13, RPS4X, S100A6, RTN4, RPL37, BMAL2, HSPD1, EEF2, RPL18, PDCD5, RPL38, CD44, BASP1, RPS12, PTGS2, ARL5B, VEZT, PGK1, RPS27

Gene set: Vinblastine (sulfate)_A549
Vinblastine (sulfate) perturbation in A549 cell line (Tahoe Therapeutics)
